Gene set: CPC002 HA1E 24H-bay 11-7821-10.0
Species: Homo sapiens
Database: Enrichr library LINCS L1000 Chem Pert
Set type: genes differentially expressed after treatment with a drug or compound
Resource: https://clue.io/

Up-regulated or higher (129):
- AAK1 (AP2 associated kinase 1)
- ACD (ACD shelterin complex subunit and telomerase recruitment factor)
- ACTL7A (actin like 7A)
- ADAM12 (ADAM metallopeptidase domain 12)
- ADCYAP1 (adenylate cyclase activating polypeptide 1)
- ALG12 (ALG12 alpha-1,6-mannosyltransferase)
- ANK1 (ankyrin 1)
- ANK2 (ankyrin 2)
- AOX1 (aldehyde oxidase 1)
- ATRX (ATRX chromatin remodeler)
- BCL2L10 (BCL2 like 10)
- BDH2 (3-hydroxybutyrate dehydrogenase 2)
- BRD3OS (BRD3 opposite strand)
- CA4 (carbonic anhydrase 4)
- CCDC15 (coiled-coil domain containing 15)
- CCL5 (C-C motif chemokine ligand 5)
- CGGBP1 (CGG triplet repeat binding protein 1)
- CLCN4 (Cl-/H+ antiporter 4)
- CSF2RA (colony stimulating factor 2 receptor subunit alpha)
- CTNNAL1 (catenin alpha like 1)
- CXCR5 (C-X-C motif chemokine receptor 5)
- DICER1 (dicer 1, ribonuclease III)
- DKK3 (dickkopf Wnt signaling pathway inhibitor 3)
- DNAI2 (dynein axonemal intermediate chain 2)
- DPM2 (dolichyl-phosphate mannosyltransferase subunit 2, regulatory)
- DTNA (dystrobrevin alpha)
- DTNB (dystrobrevin beta)
- ENDOU (endonuclease, poly(U) specific)
- ESR1 (estrogen receptor 1)
- FKBP1A (FKBP prolyl isomerase 1A)
- FPGS (folylpolyglutamate synthase)
- GNAT3 (G protein subunit alpha transducin 3)
- GOLGB1 (golgin B1)
- GTF3C2 (general transcription factor IIIC subunit 2)
- HACL2 (2-hydroxyacyl-CoA lyase 2)
- HAVCR1 (hepatitis A virus cellular receptor 1)
- HDAC6 (histone deacetylase 6)
- HSPA14 (heat shock protein family A (Hsp70) member 14)
- HSPH1 (heat shock protein family H (Hsp110) member 1)
- IGHM (immunoglobulin heavy constant mu)
- IL12A (interleukin 12A)
- IL16 (interleukin 16)
- IMPG1 (interphotoreceptor matrix proteoglycan 1)
- INVS (inversin)
- IPPK (inositol-pentakisphosphate 2-kinase)
- IQSEC3 (IQ motif and Sec7 domain ArfGEF 3)
- IREB2 (iron responsive element binding protein 2)
- ITGA10 (integrin subunit alpha 10)
- ITGA2B (integrin subunit alpha 2b)
- ITGB1BP1 (integrin subunit beta 1 binding protein 1)
- ITGB4 (integrin subunit beta 4)
- ITPK1 (inositol-tetrakisphosphate 1-kinase)
- JAKMIP2 (janus kinase and microtubule interacting protein 2)
- KCNA2 (potassium voltage-gated channel subfamily A member 2)
- KCND3 (potassium voltage-gated channel subfamily D member 3)
- KCNQ2 (potassium voltage-gated channel subfamily Q member 2)
- KDR (kinase insert domain receptor)
- KLHL27 (kelch like family member 27)
- KRT4 (keratin 4)
- KRT6A (keratin 6A)
- LEPR (leptin receptor)
- LINC01565 (long independently transcribed non-coding RNA 1565)
- LMX1B (LIM homeobox transcription factor 1 beta)
- MAPRE3 (microtubule associated protein RP/EB family member 3)
- MARS1 (methionyl-tRNA synthetase 1)
- MELK (maternal embryonic leucine zipper kinase)
- MYCBP (MYC binding protein)
- NFKBIB (NFKB inhibitor beta)
- NHLRC2 (NHL repeat containing 2)
- NOLC1 (nucleolar and coiled-body phosphoprotein 1)
- NOX1 (NADPH oxidase 1)
- NPAS2 (neuronal PAS domain protein 2)
- NR0B1 (nuclear receptor subfamily 0 group B member 1)
- NR0B2 (nuclear receptor subfamily 0 group B member 2)
- NREP (neuronal regeneration related protein)
- NRF1 (nuclear respiratory factor 1)
- NUDT21 (nudix hydrolase 21)
- PCNA (proliferating cell nuclear antigen)
- PGAM1 (phosphoglycerate mutase 1)
- PGGT1B (protein geranylgeranyltransferase type I subunit beta)
- PIH1D1 (PIH1 domain containing 1)
- PLA2G2E (phospholipase A2 group IIE)
- POLR1HASP (POLR1H antisense, pseudogene)
- PPP1R12B (protein phosphatase 1 regulatory subunit 12B)
- PPP1R13L (protein phosphatase 1 regulatory subunit 13 like)
- PRAF2 (PRA1 domain family member 2)
- PRAMEF11 (PRAME family member 11)
- PRNP (prion protein (Kanno blood group))
- PROM1 (prominin 1)
- PRPF18 (pre-mRNA processing factor 18)
- PSG3 (pregnancy specific beta-1-glycoprotein 3)
- PTK2B (protein tyrosine kinase 2 beta)
- RNF34 (ring finger protein 34)
- RNF39 (ring finger protein 39)
- RRAGA (Ras related GTP binding A)
- RUVBL1 (RuvB like AAA ATPase 1)
- SH3BP5 (SH3 domain binding protein 5)
- SLC27A3 (solute carrier family 27 member 3)
- SMC1A (structural maintenance of chromosomes 1A)
- TAF4 (TATA-box binding protein associated factor 4)
- TBC1D1 (TBC1 domain family member 1)
- TFAP2A (transcription factor AP-2 alpha)
- TGM2 (transglutaminase 2)
- TJAP1 (tight junction associated protein 1)
- TRAPPC10 (trafficking protein particle complex subunit 10)
- TRAPPC3 (trafficking protein particle complex subunit 3)
- WASHC3 (WASH complex subunit 3)
- WASHC4 (WASH complex subunit 4)
- WSB1 (WD repeat and SOCS box containing 1)
- YIF1B (Yip1 interacting factor homolog B, membrane trafficking protein)
- YME1L1 (YME1 like 1 ATPase)
- ZNF783 (zinc finger protein 783)
- ZNF787 (zinc finger protein 787)
- ZNF79 (zinc finger protein 79)
- ZNF839 (zinc finger protein 839)
- ZNF84 (zinc finger protein 84)
- ZNF93 (zinc finger protein 93)
- ZNHIT1 (zinc finger HIT-type containing 1)
- ZNHIT2 (zinc finger HIT-type containing 2)
- ZNHIT3 (zinc finger HIT-type containing 3)
- ZNHIT6 (zinc finger HIT-type containing 6)
- ZNRF4 (zinc and ring finger 4)
- ZP2 (zona pellucida glycoprotein 2)
- ZPBP (zona pellucida binding protein)
- ZRSR2 (zinc finger CCCH-type, RNA binding motif and serine/arginine rich 2)
- ZSCAN12 (zinc finger and SCAN domain containing 12)
- ZSCAN16 (zinc finger and SCAN domain containing 16)
- ZYX (zyxin)
- ZZEF1 (zinc finger ZZ-type and EF-hand domain containing 1)

Down-regulated or lower (106):
ABCE1, ACAT2, ADAM18, ADCY2, AKR1C1, AKT1, AP3D1, APC2, ARID5B, ARL4C, ASF1A, ASPA, ASS1, ATP6V1D, ATXN7L1, BABAM2, BCKDHB, BCLAF1, BEX4, BIRC2, BUB1, C11orf71, CALD1, CALM1, CALR,
CBLB, CBLL1, CCDC93, CCNC, CCNH, CD6, CD86, CDK2, CDKL3, CDKN2D, CELF2, CEP135, CHML, CHRDL1, CLDN18, COCH, COL1A1, COLGALT2, COPZ2, CPS1, CSGALNACT2, CSNK2A1, CTDP1, CTDSP1, CTNND1,
CYB5R2, CYB5R4, CYP2A7, DCK, DHRS7, DICER1, DLK2, DNAJC22, DNAJC9, DPYD, DYNLL1, EEF1D, EIF3M, FAIM, FAM215A, FGFR1, FLAD1, GADD45B, GAP43, GNB5, GRN, GULP1, IL6, KCTD5, KDSR,
KXD1, LYRM1, NET1, NIBAN1, NMT1, NOTCH1, NR1I2, NT5DC2, NUP133, OXA1L, OXCT1, PPP1R17, PPP2R5D, PRKAR1B, PSMD9, PTPRC, PUM2, RADX, REX1BD, RFNG, RGS2, SNCA, SOX11, ST3GAL5, TBC1D31,
THAP11, TIPARP, TMED10, WDR83OS, WIPI1, XBP1
